Organism: Homo sapiens
Source: Enrichr library LINCS L1000 Chem Pert
Set type: genes differentially expressed after treatment with a drug or compound
Resource: https://clue.io/

Up-regulated or higher (59):
- KCTD12 (potassium channel tetramerization domain containing 12)
- AHNAK (AHNAK nucleoprotein)
- ACKR3 (atypical chemokine receptor 3)
- ABHD4 (abhydrolase domain containing 4, N-acyl phospholipase B)
- VCAN (versican)
- ST6GALNAC2 (ST6 N-acetylgalactosaminide alpha-2,6-sialyltransferase 2)
- GPR137B (G protein-coupled receptor 137B)
- SCGB2A2 (secretoglobin family 2A member 2)
- SCGB2A1 (secretoglobin family 2A member 1)
- SGK1 (serum/glucocorticoid regulated kinase 1)
- ASS1 (argininosuccinate synthase 1)
- TPM1 (tropomyosin 1)
- CCDC92 (coiled-coil domain containing 92)
- CTNNA1 (catenin alpha 1)
- NUPR1 (nuclear protein 1, transcriptional regulator)
- GAB2 (GRB2 associated binding protein 2)
- SOX4 (SRY-box transcription factor 4)
- GALC (galactosylceramidase)
- CDKN1C (cyclin dependent kinase inhibitor 1C)
- ADAMTS1 (ADAM metallopeptidase with thrombospondin type 1 motif 1)
- CST3 (cystatin C)
- SLC38A2 (solute carrier family 38 member 2)
- REG1A (regenerating family member 1 alpha)
- IGFBP7 (insulin like growth factor binding protein 7)
- FOS (Fos proto-oncogene, AP-1 transcription factor subunit)
- KLHL24 (kelch like family member 24)
- TCN1 (transcobalamin 1)
- SCGB1D2 (secretoglobin family 1D member 2)
- SYNE2 (spectrin repeat containing nuclear envelope protein 2)
- LGALS3 (galectin 3)
- BASP1 (brain abundant membrane attached signal protein 1)
- LOC100505650
- CTDSP2 (CTD small phosphatase 2)
- LXN (latexin)
- SQSTM1 (sequestosome 1)
- SPDEF (SAM pointed domain containing ETS transcription factor)
- IGF1R (insulin like growth factor 1 receptor)
- C14orf132 (chromosome 14 open reading frame 132)
- ZFP36L1 (ZFP36 like 1 zinc finger CCCH-type)
- CFD (complement factor D)
- HBP1 (HMG-box transcription factor 1)
- NUAK1 (NUAK family kinase 1)
- IRS2 (insulin receptor substrate 2)
- ITGAV (integrin subunit alpha V)
- TPP1 (tripeptidyl peptidase 1)
- GOLGA8A (golgin A8 family member A)
- MEIS1 (Meis homeobox 1)
- CTBP2 (C-terminal binding protein 2)
- ATP9A (ATPase phospholipid transporting 9A)
- EGR1 (early growth response 1)
- PPFIBP2 (PPFIB scaffold protein 2)
- GRN (granulin precursor)
- TFF3 (trefoil factor 3)
- CXADR (CXADR cell adhesion molecule)
- DUSP4 (dual specificity phosphatase 4)
- DUSP1 (dual specificity phosphatase 1)
- LBH (LBH regulator of Wnt signaling pathway)
- TAGLN (transgelin)
- COL1A1 (collagen type I alpha 1 chain)

Down-regulated or lower (41):
- ACAT2 (acetyl-CoA acetyltransferase 2)
- ACOT9 (acyl-CoA thioesterase 9)
- ACSL3 (acyl-CoA synthetase long chain family member 3)
- AURKA (aurora kinase A)
- CYP51A1 (cytochrome P450 family 51 subfamily A member 1)
- DHCR24 (24-dehydrocholesterol reductase)
- DKK1 (dickkopf Wnt signaling pathway inhibitor 1)
- DNAJB1 (DnaJ heat shock protein family (Hsp40) member B1)
- EBP (EBP cholestenol delta-isomerase)
- ENO1 (enolase 1)
- FABP7 (fatty acid binding protein 7)
- FDFT1 (farnesyl-diphosphate farnesyltransferase 1)
- GAL (galanin and GMAP prepropeptide)
- GPM6B (glycoprotein M6B)
- GRIA2 (glutamate ionotropic receptor AMPA type subunit 2)
- GUCY1A1 (guanylate cyclase 1 soluble subunit alpha 1)
- HMGCS1 (3-hydroxy-3-methylglutaryl-CoA synthase 1)
- HSPD1 (heat shock protein family D (Hsp60) member 1)
- IDI1 (isopentenyl-diphosphate delta isomerase 1)
- INSIG1 (insulin induced gene 1)
- ITGA6 (integrin subunit alpha 6)
- LDLR (low density lipoprotein receptor)
- LPL (lipoprotein lipase)
- LTF (lactotransferrin)
- MRTO4 (MRT4 homolog, ribosome maturation factor)
- MSMO1 (methylsterol monooxygenase 1)
- MYBPC1 (myosin binding protein C1)
- MYCBP (MYC binding protein)
- NAA15 (N-alpha-acetyltransferase 15, NatA auxiliary subunit)
- NIBAN1 (niban apoptosis regulator 1)
- NPY (neuropeptide Y)
- PDE4B (phosphodiesterase 4B)
- PLK1 (polo like kinase 1)
- PMM2 (phosphomannomutase 2)
- PPP2R3C (protein phosphatase 2 regulatory subunit B''gamma)
- RRS1 (regulator of ribosome synthesis 1)
- SCD (stearoyl-CoA desaturase)
- SPP1 (secreted phosphoprotein 1)
- SYNCRIP (synaptotagmin binding cytoplasmic RNA interacting protein)
- TNFAIP6 (TNF alpha induced protein 6)
- ZEB1 (zinc finger E-box binding homeobox 1)

Gene list: LJP006 HME1 24H-HG-5-88-01-0.12
